# BRD-K50603336

Organism: Homo sapiens
Source: Harmonizome dataset LINCS L1000 CMAP Chemical Perturbation Consensus Signatures
Set type: small molecule perturbation
Association: gene-small molecule associations by differential expression of gene following small molecule perturbation
Measurement: gene expression by L1000 assay

Increased expression (279):
PCDHA2, TXNL4B, SERTAD3, HIGD2A, TRIB3, FKBP15, SULF1, HAND1, PKD1, GREM1, SNRPF, SCCPDH, APAF1, STARD13, LIPG, ETFA, BAHCC1, HES2, APOBEC1, CBX4, TPX2, CNNM1, TBCA, SLC17A9, C1orf105,
LRRC37A4P, MACROH2A1, ADRA1D, MRPL33, HMGB1, CXCL10, IFNA4, ATG10, TTC33, MRPS28, IRF8, OR6A2, ANXA6, MAGEA4, RAB5C, AKR1C4, TNFAIP1, NR1I2, INPP5A, PRCC, CALD1, RPH3A, RIMBP2, CACNB4, H2BC3,
CD99, H2BC14, CUL3, NSA2, FGF12, RBFOX2, RIC3, CEP72, MAS1, EIF2S2, PLA2G4C, PRDM9, MYT1L, POLR3B, TAF9, GSE1, CSNK1A1, NDUFAF5, NT5C3A, CDH13, DPY19L2P2, WDR55, HTR1E, SCGN, IL32,
EIF3M, LRIF1, DCAF6, STMN2, EYA3, CNBP, CXCL9, SSUH2, GNAO1, APBB1IP, HSPA9, MAB21L2, GABRD, NAP1L3, MROH9, NBEAL2, TPI1, VIP, TNRC6B, KIAA1549L, SP100, RBCK1, PIBF1, PDHX, NME1,
NUMB, LIMD1, DUSP10, LOC100130331, ANAPC15, DNMT3B, MAGEA8, MMP1, KCNA3, MATR3, NDUFB3, IFNA6, CYP11B1, ZFY, ASMT, DDX3X, NEUROD6, JCAD, IFNA21, POLR1F, ZNF335, LATS1, ZNF345, NPM1, SAMD4A,
LAG3, PDS5B, GLT8D1, CDKL3, LMO7, MN1, S100A14, DOK4, PRDX3, LRCH1, H2BC17, SRPK3, MAP7D3, INA, NOX3, NUDT15, COL5A1, BPTF, PCF11, AKR1A1, OR2B2, LUM, RAD21L1, VIPR2, MSTN,
IRAK3, XRCC4, GDF9, CRH, SEC23IP, LRRC2, SEPTIN2, TAC3, ADSL, SLC6A1, H2AZ1, LGALS4, PCID2, SNAP91, SH2D1A, DLG4, GUCY2C, STK25, PSG3, BDH1, CXCL11, IMMT, MAGEA12, PIK3R1, EOLA2-DT,
ACOX2, MSX2, JUNB, LCT, MYOZ2, RAP1GAP2, STK10, HSPE1, GABRA6, SNAP25, SLIRP, KRT34, MAP3K7CL, CUL4A, PPP1R3A, CHD2, GHRHR, FOXN2, ACTC1, UIMC1, WAC, GABRA1, KCNB1, CEACAM6, PDCD5,
SPHK1, ELF1, RASA1, FHL1, ITGAV, ATP5PD, LGI1, ASCL3, PLS3, KDM8, GTF2F2, DUSP2, PFN1, CAPZB, DNASE2B, MYOT, SLC2A4RG, ITGB3, TAF7L, KCNJ8, AKAP6, SLC9D1, RNF19B, CHGB, PSG2,
ITPR1, DGKB, SYPL1, MRPL4, NUCLEOLIN, MYO15A, WASHC3, HTN3, ATP5F1C, TRIM48, ATXN1, IFNA10, FAM193B, TCEAL9, DNAJA2, AAMP, TEX12, COL4A1, HTR1F, TUBB2A, KTN1, GNRHR, SCN3B, FLI1, TPP2,
PMFBP1, CLEC2D, CDH12, ESD, DLGAP2, GRM6, CRB1, GPA33, SRSF7, ARL6IP5, UPF2, STX1A, HLA-F-AS1, DAZAP1, SCAI, B4GALT6, MYO7A, MUC13, COL1A1, NR2C2, EIF2B2, BBIP1, OAS1, COL1A2, PSG7,
BAIAP2L2, ZC4H2, SSB, CEP41

Decreased expression (263):
SCNN1B, RPL23A, RPL37A, C6orf47, PPIA, ZNF358, DNALI1, PDIA2, RPS23, CRYBB3, CLBA1, AVP, TRAPPC9, ZNF271P, ADGRA3, RNASET2, CCDC33, BUD23, FZD8, GPR161, ACSF2, ZNF264, ADRB2, NEO1, CLN8,
TNFRSF13B, TBP, PPIEL, AGO1, PCCA, SLC48A1, FCGRT, RAMP3, GPRC5B, GABRP, PLLP, TAPBPL, TAF6L, BLVRA, FRAS1, TPPP3, SEMA6D, TRIM38, EPHX1, CDC14B, MAST4, TGFA, BDKRB1, NUP43, PSEN2,
PIWIL2, HROB, MDC1, BTD, FHIT, KLK11, DSTYK, TXNRD3, HMCES, KLK12, USP14, LALBA, NPRL3, AQP6, GFOD3P, DCAF7, GATA1, BAG5, RNF8, ABCA5, STK38, NCALD, PHLDB1, ZNF629, F3,
ELF5, ENOSF1, TPSD1, ENDOG, LCN1, B3GALT4, ASAP2, USP46, MPPE1, MATN4, PRSS16, TMT1A, PARD6B, KCNQ4, CACFD1, SCUBE2, MT1M, ZER1, GUSB, USP4, FGF3, ENTPD4, NUDCD3, C1orf56, KIAA0319L,
SELENBP1, TLE6, XRCC1, PTDSS1, LPAR1, PRAME, SOX5, MAOB, STK32B, PIGT, DKK4, HCP5, TACC1, HBQ1, EIF2AK2, MUL1, KRT15, NUP107, FKBP6, RPL41, METTL9, NLRX1, TMEM9B, GALNT11, GFOD1,
GPR143, SLC7A8, MSRA, NOX5, NAAA, CSF3, CD19, UNKL, DRICH1, CPQ, UGT8, FOXO3, BIN3, PRRG2, CTNND2, PNMT, CLOCK, ADAMTSL2, RAB11FIP5, LETM1, DNAAF8, FOXO1, KRT5, PRRG4, FKBP1B,
ZMPSTE24, EPN3, S100A6, TEX264, CRYBB1, NBR2, GRK1, CFAP46, LYPD1, SYK, HDDC2, BARX1, EBLN2, CPM, FECH, COLGALT2, CFAP45, ZNF8, RNASE1, GMPR, VPS41, LINC01565, TMEM134, EML3, PHF10,
MAGT1, ZNF785, ATP6V1B1, KLRF1, CNTN2, GPRC5D, ACSM3, TP53TG1, ALG3, SLC12A9, BTN3A1, ARHGEF5, GREB1, POGLUT1, STEAP1B, TATDN2, TBC1D30, DHTKD1, ZNF606, AMFR, ZNF671, RAP1B, NCK2, TTC19, ALX3,
PANK2, YIPF2, YIPF6, ZNF304, OAZ2, TGFBR3, DNAH3, MYBL1, ANPEP, ZDHHC4, ADGRG2, RGL1, GPM6B, EPB41L4A, VPS50, DPP8, COX15, HGFAC, FANCG, WFDC1, HECA, TRIB2, FBLN1, ERMP1, TYRP1,
FBXL4, CYP2F1, DDX52, GSTT2, SLC7A10, BMP8B, TBC1D5, DPT, ECHDC2, PDE9A, TRIM44, P3H2, CAPN3, PARP3, SERPINB6, DCAF11, SPAG4, ADCY1, SPINT1, GAREM1, SKIC2, HERC2, PPP1R26, DOP1A, PPIE,
PER2, EEF1A1, FNDC8, ICAM4, TSPAN13, DOLK, RPS18, ETV5, C2orf42, DERL2, DHRS11, GALNT1, RASAL2
